LJP005 MDAMB231 3H-geldanamycin-1.11
Homo sapiens, Enrichr library LINCS L1000 Chem Pert

Set type: genes differentially expressed after treatment with a drug or compound
Resource: https://clue.io/

Up-regulated or higher (64):
- S100P (S100 calcium binding protein P)
- HSPA1A (heat shock protein family A (Hsp70) member 1A)
- BEX3 (brain expressed X-linked 3)
- CTSH (cathepsin H)
- ACSL3 (acyl-CoA synthetase long chain family member 3)
- C3 (complement C3)
- HYOU1 (hypoxia up-regulated 1)
- GUSBP11 (GUSB pseudogene 11)
- IGLL3P (immunoglobulin lambda like polypeptide 3, pseudogene)
- CPM (carboxypeptidase M)
- CAPN6 (calpain 6)
- IGKV4-1 (immunoglobulin kappa variable 4-1)
- HSP90B1 (heat shock protein 90 beta family member 1)
- SCD (stearoyl-CoA desaturase)
- IGLJ3 (immunoglobulin lambda joining 3)
- PGC (progastricsin)
- NPIPA1 (nuclear pore complex interacting protein family member A1)
- PKD1P1 (polycystin 1, transient receptor potential channel interacting pseudogene 1)
- IGHD (immunoglobulin heavy constant delta)
- GNLY (granulysin)
- PEG10 (paternally expressed 10)
- ALDH1A2 (aldehyde dehydrogenase 1 family member A2)
- ABLIM1 (actin binding LIM protein 1)
- HSPA8 (heat shock protein family A (Hsp70) member 8)
- DDIT3 (DNA damage inducible transcript 3)
- IGHM (immunoglobulin heavy constant mu)
- BHLHE40 (basic helix-loop-helix family member e40)
- RGS2 (regulator of G protein signaling 2)
- HMGCS1 (3-hydroxy-3-methylglutaryl-CoA synthase 1)
- DDIT4 (DNA damage inducible transcript 4)
- PEG3 (paternally expressed 3)
- SDF2L1 (stromal cell derived factor 2 like 1)
- PDIA4 (protein disulfide isomerase family A member 4)
- FCGBP (Fc gamma binding protein)
- USP7 (ubiquitin specific peptidase 7)
- RAD9A (RAD9 checkpoint clamp component A)
- DHRS2 (dehydrogenase/reductase 2)
- POU2AF1 (POU class 2 homeobox associating factor 1)
- DLK1 (delta like non-canonical Notch ligand 1)
- HSPB1 (heat shock protein family B (small) member 1)
- CXCL14 (C-X-C motif chemokine ligand 14)
- IGFBP5 (insulin like growth factor binding protein 5)
- BCHE (butyrylcholinesterase)
- IGLV3-19 (immunoglobulin lambda variable 3-19)
- IGLV1-40 (immunoglobulin lambda variable 1-40)
- TCEAL9 (transcription elongation factor A like 9)
- IGL (immunoglobulin lambda locus)
- CIAPIN1 (cytokine induced apoptosis inhibitor 1)
- HERPUD1 (homocysteine inducible ER protein with ubiquitin like domain 1)
- IGLV2-23 (immunoglobulin lambda variable 2-23)
- XBP1 (X-box binding protein 1)
- IGKV1-5 (immunoglobulin kappa variable 1-5)
- DNAJB9 (DnaJ heat shock protein family (Hsp40) member B9)
- HSPA5 (heat shock protein family A (Hsp70) member 5)
- PHKA1 (phosphorylase kinase regulatory subunit alpha 1)
- HSPA6 (heat shock protein family A (Hsp70) member 6)
- MANF (mesencephalic astrocyte derived neurotrophic factor)
- JCHAIN (joining chain of multimeric IgA and IgM)
- BAG3 (BAG cochaperone 3)
- IGKV3-20 (immunoglobulin kappa variable 3-20)
- IGKC (immunoglobulin kappa constant)
- HSPH1 (heat shock protein family H (Hsp110) member 1)
- A2M (alpha-2-macroglobulin)
- DNAJB1 (DnaJ heat shock protein family (Hsp40) member B1)

Down-regulated or lower (34):
- VCAN (versican)
- HTATIP2 (HIV-1 Tat interactive protein 2)
- LOC728855
- GRB14 (growth factor receptor bound protein 14)
- GALNT3 (polypeptide N-acetylgalactosaminyltransferase 3)
- ID2 (inhibitor of DNA binding 2)
- NEBL (nebulette)
- S100A8 (S100 calcium binding protein A8)
- ETV1 (ETS variant transcription factor 1)
- LXN (latexin)
- NAV3 (neuron navigator 3)
- HOXA10 (homeobox A10)
- PROM1 (prominin 1)
- MSRB2 (methionine sulfoxide reductase B2)
- SLC1A1 (solute carrier family 1 member 1)
- IER3 (immediate early response 3)
- SERPINE2 (serpin family E member 2)
- MAP7 (microtubule associated protein 7)
- DEPTOR (DEP domain containing MTOR interacting protein)
- PDE9A (phosphodiesterase 9A)
- RRAGD (Ras related GTP binding D)
- LY75 (lymphocyte antigen 75)
- MMP1 (matrix metallopeptidase 1)
- IGF2BP3 (insulin like growth factor 2 mRNA binding protein 3)
- COL10A1 (collagen type X alpha 1 chain)
- ADD3 (adducin 3)
- KRT19 (keratin 19)
- PFKP (phosphofructokinase, platelet)
- ADO (2-aminoethanethiol dioxygenase)
- ALOX5 (arachidonate 5-lipoxygenase)
- ANOS1 (anosmin 1)
- TIPARP (TCDD inducible poly(ADP-ribose) polymerase)
- DDX10 (DEAD-box helicase 10)
- PHYH (phytanoyl-CoA 2-hydroxylase)
